Organism: Homo sapiens
Source: Enrichr library Disease Perturbations from GEO
Set type: genes differentially expressed in disease samples or models against controls
Resource: http://www.ncbi.nlm.nih.gov/geo/

Up-regulated or higher (325):
AADAC, ABCA8, ACTR3, ADAMTS5, ADIRF, AGPAT2, AK4, AKR1C1, AKR1C2, AKR1C3, ALDH2, ALDH3A2, ALDH9A1, AMOTL2, ANAPC13, ANXA1, ANXA2, ANXA2P2, ANXA5, ANXA8, AOX1, APMAP, APOLD1, AQP7, ARL6IP5,
ATP1B1, ATP5F1B, ATP5F1E, ATP5MC3, B2M, BCAP31, BEX3, BLCAP, BNIP3L, BTG1, BTG2, BTN3A2, C1QA, CALM1, CAPNS1, CAPZA1, CAV1, CAV2, CAVIN1, CCNG1, CD151, CD164, CD34, CD36, CD81,
CELF2, CES1, CFD, CHRDL1, CITED2, CLDN5, CLEC3B, CLIC5, CLU, CMPK1, CNIH1, COL6A2, COMMD8, COX7A1, COX7A2, COX7A2L, COX7B, CRIM1, CRIP1, CRYAB, CST3, CSTB, CTSH, CXCR2, CXCR4,
CYB5R3, DAB2, DDR2, DNAJB14, DPYSL2, DTX2P1-UPK3BP1-PMS2P11, DUSP1, DYNLL1, DYNLRB1, ECM2, EFEMP1, EGFL6, EGR1, EHD2, EIF4A2, EIF4G2, EPHX1, EPS8, ESYT1, FABP4, FCGR3B, FEZ2, FGF9, FHL1, FKBP9,
FNDC3B, FOLR1, FOS, FOSB, FOXO3, FSTL1, FTH1P5, FTL, FZD4, GABARAP, GABARAPL2, GABARAPL3, GAS1, GHR, GNG10, GNG11, GNG5, GPX1, GPX4, GSDME, GSTM1, GSTM2, GSTM3, GSTM5, H3P6,
HERPUD1, HIGD1A, HLA-C, HMGB1, HMGN3, HNRNPK, HSD11B1, HSP90AA1, HSPB1, IFNGR1, IGF2, IGFBP4, IRS2, ISCU, ITIH5, JUN, JUNB, JUND, KCTD12, KDM5A, KIF5B, KLF2, KLF4, LASP1, LBR,
LDHB, LEP, LEPROT, LGALS1, LGALS3, LHFPL6, LOC100505584, LOC728825, LPL, MAT2B, MDFIC, MDH1, MEIS2, MEST, MGLL, MICU2, MINDY1, MMD, MORF4L1, MS4A6A, MSN, MT1E, MT1F, MT1G, MT1H,
MT1HL1, MT1X, MT2A, MXRA5, MXRA7, MXRA8, MYL12B, MYO1C, MYO1F, NARS1, NDRG1, NDUFAB1, NDUFB1, NDUFB3, NDUFC2, NDUFS5, NEK7, NELL2, NFE2L1, NOMO2, NPR3, NQO1, NR1D2, OGN, OPHN1,
OPTN, OSBPL9, OXA1L, PALM2AKAP2, PALMD, PARK7, PCOLCE2, PCYOX1, PDZD2, PEA15, PEBP1, PER1, PFKFB3, PGD, PIK3R1, PKD2, PLIN1, PLOD2, PLSCR4, PMP22, PNPLA2, PODXL, PON2, PPA1, PPARG,
PPL, PPP1R1A, PPP3CB, PRDX6, PRKAR2B, PYGL, RAP2A, RARRES1, RARRES2, RETSAT, RGL1, RGS2, RGS5, RHOB, RHOC, RHOQ, RPL23, RPL30, RPL32, RPL37, RPL7A, RPS13, RPS27, RPS29, RRAGC,
RRAS, RTN3, RTN4, S100A10, S100A4, S100A6, S100A9, SARAF, SASH1, SAT1, SCAF11, SCD, SCRN1, SDC3, SDCBP, SEC62, SECTM1, SELENOF, SELENOP, SEMA3C, SERINC3, SESN1, SIDT2, SIK1, SLC25A1,
SOD1, SORL1, SOX17, SPARC, SPTAN1, SRP9, SSPN, STARD7, SULT1A1, SUMO4, SYNM, TBCA, TCF4, TGFBR3, TIMP3, TIPARP, TMA7, TMBIM4, TMEM106B, TMEM123, TMEM140, TMEM258, TMEM59, TMSB10, TNFRSF21,
TNMD, TNPO1, TNS3, TOB1, TOMM7, TSC22D3, TST, TUBA1A, TXNIP, TXNRD1, UBA1, UBC, UCHL1, UGP2, UPK3B, UQCR10, UQCRQ, VAT1, VLDLR, VPS4B, WDR83OS, WT1, XPO1, ZFAND5, ZFP36

Down-regulated or lower (275):
RPL13A SLC7A5 CNBP RPL8 ISOC1 CAMK2N1 PNP DCN FBXO7 GPRC5A EIF3I HSPA8 ADM PDIA3 CNN3 PLPP3 HLA-G SLC25A6 COL6A3 RAN HIF1A CYFIP1 PTPRO CHCHD2 HNRNPA3
COL5A1 RPL15 FHL2 FN1 SEC61B FAP CTSK IL1R1 TAGLN HSPD1 HBD BTF3 NACA ACTG2 LIPE NFIL3 VCAM1 CS FCN1 UAP1 RPL10A HSP90AB1 NEAT1 APOD HBA1
NEDD8 RPL36A UQCRB RPL17 KDM6B HP SRGN ECHDC3 MYH11 C4A CA3 TNFAIP6 RGPD8 NR4A3 RBMS1 TIMP1 EIF5A HMOX1 C1R AEBP1 ATF4 RPS18 ICAM1 GAPDH CXCL12
PPIF EEF1B2 RPS5 GADD45B IFITM3 EEF1A1P9 LOC100510495 CCL3 TNFRSF12A EIF4A1 SYNE3 GEM CAPRIN1 RPS8 HLA-DRB5 GJA1 FASN C3 LIMA1 POSTN C2CD2 G0S2 SERPINF1 PIEZO1 ADH1B
RPL14 CD63 SERPINB2 TSPAN13 RPL6 CD14 DUSP6 FMOD CCL14 RPL19 IGLV2-23 RPLP0P6 RPS26 DNMBP ACTG1 CTSL CORO1C CIDEA INSIG1 RND3 RPS2 ENO1 CHSY1 SRSF5 COLEC12
RPLP1 SLC25A3 HBB RPS14P3 EIF4A3 ID1 MFAP4 PRRX1 PPP1R3C CDO1 C1S SRP14 FCER1G UTP11 MYL9 ALDH1A1 PLAT PNRC1 ATP6V1B2 CXCL8 TJP2 ARL8B SNAI2 CXCL1 BASP1
GPX3 LIF CALCOCO2 TBL1XR1 IGFBP7 RGCC RPL3 LAPTM4A ZFC3H1 ARID5B GADD45A PPIA STAT3 RPS3 BDKRB2 SLC39A14 RPL23A CD93 CXCL14 EPM2AIP1 HLA-DRB3 ID3 CFL1 RPS9 SOD2
LYVE1 HLA-A IFI16 EIF2S3 MAP2K3 HLA-DRA CD59 ACTA2 PPIB PDIA6 TUBB HBG2 HAS1 MYLK UGCG PTX3 IGFBP3 IGKV1OR2-108 IL1B PFDN5 IGHG1 MAFB MAT2A HLA-B SRSF2
CFB CTNNB1 UGDH IGLV1-44 SPARCL1 XBP1 COL1A2 ALDH1A3 CRISPLD2 ENPP2 GGCT CANX TPT1 TMEM176B TMEM176A RPLP0 IER3 RPL4 CYAT1 YBX1 A2M RPS23 HNRNPA1P10 NNMT SELE
GPNMB RPL18AP3 IGKC IFITM2 GFPT2 FBLN1 CXCL2 UCP2 THBS2 ACKR1 HSPA5 KLF10 CLDN1 RPL27 IGL IGLC7 KRT18 DSTN CLIC4 MGP VCAN GOLGA8H ARF1 CCL8 RPL13AP6
SLC20A1 RPS15A RPS11 FOSL1 SGK1 EEF1A1 CYCS RPL27A EEF1G PLAU LXN SDC4 PCK1 SPSB1 NOTCH2NLA ANXA6 EIF1B CCL2 DDX21 H1-0 MMP2 TUBA1C TFRC HLA-DRB1 TNS2

Set: Polycystic Ovary Syndrome C0032460 human GSE5090 sample 308
Study: GSE5090
